Perturbed factor: WT1 (DataSet_01_08)
Organism: Homo sapiens
Source: KnockTF
Method: differential expression after knockdown or knockout of a transcription factor or cofactor; direction is not given

Most changed genes, in the source's order (499):
ADH1A CGA IER3 DIO1 SULT2A1 GJA1 APOH STMN3 CPLX1 CDCA3 C17orf58 CEMIP2 CDC42SE2 ID1 SAMHD1 CHGB SPRY4 EGR1 TCIM CCN2 ACTL6B ITIH1 NR4A2 GDF15 RBMS1
STARD4 TMEM161B STK3 TLCD5 SLC30A10 FAM169A TM4SF4 S100P ARL6IP5 LOC729970 SLC7A11 UBE2S HCG11 CCNG2 AURKA COMMD7 DUSP6 CCL20 ALB SERPIND1 PAQR9 SGK1 ANKRD37 FAM13B ETV4
PTGER4 G6PC1 SCG3 AKR1D1 H2BC12 TTR VEZT ETV5 PROS1 HEY1 SECISBP2 CA9 LIPA DNMT3B AMFR BAAT PANK1 PAPSS2 BDH1 WT1 TTLL7 MAFK RASD1 TGOLN2 LHFPL2
IER2 TTPA PCTP VAV3 NR4A1 ZMAT3 HEG1 HINT3 PTGFRN GCNT3 SCGN PAQR8 IL18 TMEM198 IGSF3 SLC25A18 BHLHE40 DIXDC1 TMEM268 RNF144A CHGA RAB11FIP4 RBM47 GATM GOLT1B
LIPH ELOVL6 CCN1 COXFA4L3 CDCA7L LDLR ONECUT2 ANPEP HPGD UBASH3B ETV1 RPS6KB2 HPX HMGCS2 ID4 PEG10 ALDH5A1 LOC728392 CXCL5 COQ3 TBC1D7 FBLL1 FOS CABYR MIPEP
BICC1 RIMS3 ANKRD33B SLC23A1 CCR6 DOK4 SAMM50 CA11 GABRD TERF2IP GSDME APOA1 CLVS2 C3orf52 ADCY6 PLAC8 SERPINA10 DOLPP1 REV3L CEP15 HOXB7 MAFF DPYSL2 GDAP1 F12
SLC16A6 ABLIM1 DISP2 TNFSF10 PGBD1 BCL2L2 HKDC1 FAM120AOS PRKAR2A TTC14 SYTL5 ACOX1 BAG3 DUSP1 CXCL1 TGFBR3 CDC50B CPB2 FHIP2A CSGALNACT1 FXYD2 UGT2B4 SHC1 NEK7 BORCS7
SYNC LMCD1 PGBD5 CDK2 GBP2 GEM IGFBP3 REST CCDC107 SERPINF2 RRAGD GNG10 CHSY1 DYRK4 SORL1 UCA1 DUSP5 PHTF2 LAPTM4A PFKP PHLDA2 RALGPS2 FRS2 RPUSD4 UPK1A
FABP5 HSD17B6 EFR3A PCYOX1L IL32 PLA2G12B MYO5C JUNB RBP7 MET FOSB NPNT ICAM1 NR4A3 FAM13C GSS POFUT1 WDR19 SERPINE2 TENT5A FGD4 FSD1 C8G GAS2 TFPI
MRPL49 KRT23 CPEB1 ZDBF2 NCOA3 TMED8 H1-10 BMERB1 LRRC31 STX12 AQP11 INO80E WDR54 SLC4A7 IFIT1 ACER3 AXL TRNP1 RSPH14 ACSL5 SEC14L5 NCOA7 IVD CPOX GOLM1
ACAA1 PFKFB3 PROZ FMO5 SPOP LOC145837 CAMK2N1 PAN2 FXYD5 LRP8 PIR FABP1 COPB2 NFE2L2 EGLN3 CCNJ HSPA2 KLHL28 TMEM150A RGN ALAD EIF3I MID1 PGD MRS2
HBQ1 JAG1 PSMB2 PERP SCARNA2 SUN2 CXCL12 POU5F1P4 PPM1E NFKBIZ DUSP13B LAMP3 SERPINF1 KIAA1586 DDAH1 DDC MYO1F DFFB APEH LYPD6B INA DTX3L ZSCAN16 ATP8B3 ARHGEF3
RAP2C DMGDH SHANK2 VCF1 GPC3 GRHL1 CCDC68 TIMP3 ARID3A PRKCH GLRB LOX APOA2 PPM1D MCM8 TOMM20 PSMC3IP PDZK1 ZDHHC13 CBLN3 ATF7IP2 AP3B2 MBLAC2 ADGRD1 PROC
TSPAN8 FURIN KRR1 CDA DDX5 SLC20A1 DDB2 MRPL10 CRH SINHCAF TMEM141 ZDHHC9 TCF19 SLC26A2 SAMD8 RPIA TUBAL3 SPRED2 SPRED1 MBD5 UNC13B LCOR TMEM45A SPAG4 IER5L
ELK4 UNC13A SLC40A1 CTDSP1 LIN7B PDZD8 GCA PNPLA3 CLN3 KMT5A PMAIP1 TSPAN33 NIPSNAP3A TMEM231 ADM KPNA1 TMEM86B ARHGAP42 STN1 TRAPPC10 LNP1 TMEM117 SRFBP1 TMSB4X BTN3A2
SMAD3 RHOU PKN1 ATP6AP1L SLC67A2 CALN1 PHF21B INPP1 SF3B5 H1-0 TSPAN7 CAV2 PREP LINC02381 ALDOC RDH13 CLDN12 STK38L CDCA5 LOC100190986 TMEM220 PHC2 H2BC6 GPRC5B HDHD3
CHST14 CEP63 CCNE1 TENT4B SLC25A17 SPP1 C2CD2L CPEB4 TMEM156 UQCR10 ANXA3 PKN2 STEAP3 ARHGDIA MMD PDRG1 ROBO1 APOC1 MCRIP1 VPS13B CEBPB LYZ OAT KIAA0319 HMMR
C14orf132 ANKRD36B PLIN2 ZFYVE26 KCNMB4 ALG5 MAP4K4 COPS7A ZNF165 RALY TMEM131L ZNF600 C5 RNF125 ZNF512B STYX RRM2B C22orf46P COLEC11 GADD45B ZFAND6 ATP6V1E2 NUDT16L1 SHANK3 MLLT11
HSDL2 PAQR3 CASTOR1 FLNA CRELD1 CLK1 ALG10 TNFSF9 ALKBH3 PI4KA ACMSD OOEP TFAP2C LAIR2 SVIP SPMAP2 SLC5A9 ZNF195 PNMA8A ANKRD13A ABCA17P RND1 NEBL TNNI3K TGFBR1
FAM241B SQOR CMTM3 CILK1 LRIG3 ST3GAL5 BMP6 CRKL TEX19 HS3ST3B1 ALX1 NAGPA ZBED3 TIMM44 DOCK5 SOCS2 RNF6 ITPR3 SEPTIN11 LYST PHEX APOLD1 SEC11C MTX3
